Organism: Homo sapiens
Source: Harmonizome dataset CM4AI KOLF21J CRISPRi Gene Perturbation Atlas
Set type: gene perturbation
Association: gene-gene perturbation associations by differential expression of gene A following perturbation of gene B
Measurement: gene expression by RNA-seq

Increased expression (227):
OVGP1, PI16, BTC, PGAM4, SLC35G5, HORMAD1, NCF4, CASP4, GRXCR2, NRAP, OR2AG1, CTR9, CHRND, MAP3K7CL, COL19A1, CFHR4, GJA4, SIX6, LAPTM5, FOLR1, PLEKHG7, RASL10A, TXLNB, SLC6A1, MTTP,
DSG3, CELA1, NCF1, KIF2B, PNOC, RFX6, BMP5, MYO1A, TSHZ1, GALR3, CPLX1, KIAA2012, SLC28A2, MOGAT3, PAX8, PAX6, LILRB2, MEI1, DICER1, SCNN1G, PTGER2, PTGER1, PTGER4, EDDM3A, ATP1A4,
TBX22, SPMIP1, PCDHGA9, MCHR1, CLDN16, CCER2, MYH3, MGAT4D, ACER1, SPRR2F, CEACAM5, MUSTN1, DEFB108B, DEPP1, CALHM5, SPMIP10, EPCIP, LRRC8C-DT, CPNE8-AS1, C1orf232, CIMIP3, CFAP97D2, SMIM43, TAFA3, PLPP4,
TMPRSS7, REP15, IL31RA, BBS5, CLDN7, CLDN2, DMP1, PRB4, PCDHA2, SLFN14, LIPJ, IZUMO4, GOLGA6L4, PSAPL1, SUMO4, GATA1, GATA3, GATA4, MLANA, SDR16C5, LTF, GDF9, ALG10B, ATP2B3, MIA,
FPR1, ACKR2, CLRN2, QNG1, PCP2, SLC7A9, TBC1D10C, GOLGA6B, FAM177B, BECN2, MAMLD1, PCDHGA3, HHLA2, RSPH10B2, ZNF541, TMIGD2, TMIGD3, PRSS57, PRSS55, SCGB1A1, GABRD, TBPL2, TCEA3, ERICH3, GABRB1,
TMEM139, LMOD2, DMBT1, LY6G6D, DEFB135, POU4F1, CITED1, KCNA1, CNR2, GBX2, SMPD3, DRC1, OR52N4, RBBP8NL, HMGB4, ERH, MUC17, VWA3A, ZNF80, GTF2A1L, KCNV1, AICDA, TAPBPL, DLX5, NR5A1,
PRH2, GSDMA, MAEL, NUTM2B, HTR4, CD22, CYP3A43, IFNK, ADRA1B, PSD2, R3HDML, PITX3, CHIA, APOA5, TAS2R46, BOD1L2, MAGEC3, OR51I2, ANXA2R, LRRC38, CYGB, GAD1, ACTR3C, MT1A, SLC10A5,
DNAH2, LHX6, HHIPL2, CCDC87, CD86, RNASE6, SLC51B, GRM6, RASGRF1, FOXG1, POPDC2, PARVA, CNOT6L, TAF1D, MMP19, IRAG2, IL21R, SGCE, BCL11B, ISCU, BBS4, CALCB, RND3, COPS8, FAM221A,
CMTM2, NLRP10, DIS3L2, TLCD1, GNG10, LYAR, ZSCAN30, PICK1, NCAM1, CCT6A, RHPN2, SYVN1, NEDD8, TRUB2, STIMATE, IFT27, NSUN4, RNF125, SSRP1, EDEM2, FRG1, BOLA3, BACH2, ATP6V1A, MYL6,
ELMO1, LSM10

Decreased expression (117):
- PDGFRL (platelet derived growth factor receptor like)
- TGFB3 (transforming growth factor beta 3)
- RASSF3 (Ras association domain family member 3)
- GRIN2C (glutamate ionotropic receptor NMDA type subunit 2C)
- AGFG2 (ArfGAP with FG repeats 2)
- KIF25 (kinesin family member 25)
- CHL1 (cell adhesion molecule L1 like)
- RGPD4 (RANBP2 like and GRIP domain containing 4)
- TNFAIP3 (TNF alpha induced protein 3)
- DDX53 (DEAD-box helicase 53)
- CLEC2L (C-type lectin domain family 2 member L)
- MSRB3 (methionine sulfoxide reductase B3)
- AGO4 (argonaute RISC component 4)
- TBC1D28 (TBC1 domain family member 28)
- MAPK8IP2 (mitogen-activated protein kinase 8 interacting protein 2)
- MSANTD1 (Myb/SANT DNA binding domain containing 1)
- SHBG (sex hormone binding globulin)
- TMEM215 (transmembrane protein 215)
- DKK2 (dickkopf Wnt signaling pathway inhibitor 2)
- SGK2 (serum/glucocorticoid regulated kinase 2)
- EPPIN (epididymal peptidase inhibitor)
- PNMA6A (PNMA family member 6A)
- ZNF280C (zinc finger protein 280C)
- CCDC121 (coiled-coil domain containing 121)
- GSN (gelsolin)
- SETX (senataxin)
- ZNF688 (zinc finger protein 688)
- SLC2A5 (solute carrier family 2 member 5)
- MISP3 (MISP family member 3)
- LRATD2 (LRAT domain containing 2)
- OAS3 (2'-5'-oligoadenylate synthetase 3)
- CTBS (chitobiase)
- NCAN (neurocan)
- RAI2 (retinoic acid induced 2)
- MYO7A (myosin VIIA)
- ELF4 (E74 like ETS transcription factor 4)
- RNF17 (ring finger protein 17)
- TMEM144 (transmembrane protein 144)
- ZNF98 (zinc finger protein 98)
- TRANK1 (tetratricopeptide repeat and ankyrin repeat containing 1)
- SPDYE1 (speedy/RINGO cell cycle regulator family member E1)
- KMT5C (lysine methyltransferase 5C)
- TMEM204 (transmembrane protein 204)
- H3C13 (H3 clustered histone 13)
- SLC14A1 (solute carrier family 14 member 1 (Kidd blood group))
- ITGB4 (integrin subunit beta 4)
- GLO1 (glyoxalase I)
- LOC728743 (zinc finger domain-containing protein LOC728743)
- TEKT5 (tektin 5)
- SSC5D (scavenger receptor cysteine rich family member with 5 domains)
- SMIM10 (small integral membrane protein 10)
- KIFC2 (kinesin family member C2)
- ITGA11 (integrin subunit alpha 11)
- EFCAB12 (EF-hand calcium binding domain 12)
- ANKDD1B (ankyrin repeat and death domain containing 1B)
- CNBD2 (cyclic nucleotide binding domain containing 2)
- CCDC78 (coiled-coil domain containing 78)
- CCDC59 (coiled-coil domain containing 59)
- DCLK2 (doublecortin like kinase 2)
- IFI35 (interferon induced protein 35)
- TP63 (tumor protein p63)
- BTN3A2 (butyrophilin subfamily 3 member A2)
- ABCA2 (ATP binding cassette subfamily A member 2)
- ARMC5 (armadillo repeat containing 5)
- SCUBE1 (signal peptide, CUB domain and EGF like domain containing 1)
- TDRD5 (tudor domain containing 5)
- RASSF8 (Ras association domain family member 8)
- PPP4R3A (protein phosphatase 4 regulatory subunit 3A)
- MYDGF (myeloid derived growth factor)
- LIG3 (DNA ligase 3)
- IFITM1 (interferon induced transmembrane protein 1)
- AASDH (aminoadipate-semialdehyde dehydrogenase)
- LPCAT3 (lysophosphatidylcholine acyltransferase 3)
- CDH8 (cadherin 8)
- CXCL17 (C-X-C motif chemokine ligand 17)
- KIAA1217 (KIAA1217)
- PIGL (phosphatidylinositol glycan anchor biosynthesis class L)
- NUP160 (nucleoporin 160)
- PRR16 (proline rich 16)
- ARHGEF6 (Rac/Cdc42 guanine nucleotide exchange factor 6)
- CCL2 (C-C motif chemokine ligand 2)
- NECAB1 (N-terminal EF-hand calcium binding protein 1)
- VANGL2 (VANGL planar cell polarity protein 2)
- CDH23 (cadherin related 23)
- PPP2R2C (protein phosphatase 2 regulatory subunit Bgamma)
- TRPV2 (transient receptor potential cation channel subfamily V member 2)
- SNPH (syntaphilin)
- PATL2 (PAT1 homolog 2)
- ADAMTS5 (ADAM metallopeptidase with thrombospondin type 1 motif 5)
- TSKU (tsukushi, small leucine rich proteoglycan)
- PPTC7 (protein phosphatase targeting COQ7)
- TOMM34 (translocase of outer mitochondrial membrane 34)
- TMEM161B (transmembrane protein 161B)
- TP53BP2 (tumor protein p53 binding protein 2)
- BRIP1 (BRCA1 interacting DNA helicase 1)
- TRMO (tRNA methyltransferase O)
- MYT1L (myelin transcription factor 1 like)
- HERC3 (HECT and RLD domain containing E3 ubiquitin protein ligase 3)
- B3GALT6 (beta-1,3-galactosyltransferase 6)
- RRM1 (ribonucleotide reductase catalytic subunit M1)
- RHOBTB3 (Rho related BTB domain containing 3)
- INSR (insulin receptor)
- PDE6D (phosphodiesterase 6D)
- SPPL3 (signal peptide peptidase like 3)
- ZNF85 (zinc finger protein 85)
- ATP8A1 (ATPase phospholipid transporting 8A1)
- STK3 (serine/threonine kinase 3)
- CSNK1G1 (casein kinase 1 gamma 1)
- HUNK (hormonally up-regulated Neu-associated kinase)
- GABRP (gamma-aminobutyric acid type A receptor subunit pi)
- SOX15 (SRY-box transcription factor 15)
- RGS14 (regulator of G protein signaling 14)
- COL14A1 (collagen type XIV alpha 1 chain)
- ZNF600 (zinc finger protein 600)
- TAPT1 (transmembrane anterior posterior transformation 1)
- HAPLN4 (hyaluronan and proteoglycan link protein 4)
- HSPB1 (heat shock protein family B (small) member 1)

Gene list: PIGH
phosphatidylinositol glycan anchor biosynthesis, class H. This gene encodes an endoplasmic reticulum associated protein that is involved in glycosylphosphatidylinositol (GPI)-anchor biosynthesis. The GPI anchor is a glycolipid found on many blood cells and which serves to anchor proteins to the cell surface. The protein encoded by this gene is a subunit of the GPI N-acetylglucosaminyl (GlcNAc) transferase that transfers GlcNAc to phosphatidylinositol (PI) on the cytoplasmic side of the endoplasmic reticulum. [provided by RefSeq, Jul 2008] (NCBI Entrez Gene Database, 5283)
